Gene set: BRD-K25905511_-666_MCF7_6.0_h_10.0_um
Species: Homo sapiens
Database: Harmonizome dataset LINCS L1000 CMAP Signatures of Differentially Expressed Genes for Small Molecules
Set type: small molecule perturbation
Association: gene-small molecule associations by differential expression of gene following small molecule perturbation
Measurement: gene expression by L1000 assay

Increased expression (39):
- 1060P11.3
- ADM (adrenomedullin)
- CD44 (CD44 molecule (IN blood group))
- CD58 (CD58 molecule)
- CHI3L1 (chitinase 3 like 1)
- DEPTOR (DEP domain containing MTOR interacting protein)
- FGFR2 (fibroblast growth factor receptor 2)
- GAL (galanin and GMAP prepropeptide)
- GRB7 (growth factor receptor bound protein 7)
- GREM1 (gremlin 1, DAN family BMP antagonist)
- H2BC8 (H2B clustered histone 8)
- HOXC6 (homeobox C6)
- HPCAL1 (hippocalcin like 1)
- HSPA1A (heat shock protein family A (Hsp70) member 1A)
- INHBA (inhibin subunit beta A)
- IPO13 (importin 13)
- ITM2C (integral membrane protein 2C)
- KRT7 (keratin 7)
- MAN1A1 (mannosidase alpha class 1A member 1)
- MAP7 (microtubule associated protein 7)
- MT1G (metallothionein 1G)
- MT1M (metallothionein 1M)
- MT1X (metallothionein 1X)
- NNMT (nicotinamide N-methyltransferase)
- NTRK2 (neurotrophic receptor tyrosine kinase 2)
- OSBPL10 (oxysterol binding protein like 10)
- PCDH9 (protocadherin 9)
- PROM1 (prominin 1)
- PXMP2 (peroxisomal membrane protein 2)
- QPCT (glutaminyl-peptide cyclotransferase)
- RAPGEF5 (Rap guanine nucleotide exchange factor 5)
- REEP1 (receptor accessory protein 1)
- RTN1 (reticulon 1)
- S100A8 (S100 calcium binding protein A8)
- SGK1 (serum/glucocorticoid regulated kinase 1)
- TFAP2B (transcription factor AP-2 beta)
- TGFBI (transforming growth factor beta induced)
- TNFRSF11B (TNF receptor superfamily member 11b)
- TPD52L1 (TPD52 like 1)

Decreased expression (33):
CAB39, CCN2, CD24, CDH1, CDKN2A, CELF2, CTSH, CYP4B1, DHRS2, F3, FBLN1, FLNA, GSTA4, HPGD, KRT4, LCN2, MAGED2, MARCKS, MSX1, MUC1, MX2, PER3, PHLDA1, PLS3, PODXL,
SCNN1A, SELENOP, SERPINB2, SLC39A6, SNX7, TACSTD2, TSPAN8, TUBB2A
